Organism: Homo sapiens
Source: Harmonizome dataset LINCS L1000 CMAP Signatures of Differentially Expressed Genes for Small Molecules
Set type: small molecule perturbation
Association: gene-small molecule associations by differential expression of gene following small molecule perturbation
Measurement: gene expression by L1000 assay

Increased expression (76):
- 1060P11.3
- ARHGEF2 (Rho/Rac guanine nucleotide exchange factor 2)
- ASNS (asparagine synthetase (glutamine-hydrolyzing))
- ASS1 (argininosuccinate synthase 1)
- ATF3 (activating transcription factor 3)
- ATF4 (activating transcription factor 4)
- AZGP1 (alpha-2-glycoprotein 1, zinc-binding)
- BTG2 (BTG anti-proliferation factor 2)
- CACNA1A (calcium voltage-gated channel subunit alpha1 A)
- CCNG2 (cyclin G2)
- CD24 (CD24 molecule)
- CD36 (CD36 molecule (CD36 blood group))
- CDKN1A (cyclin dependent kinase inhibitor 1A)
- CEBPG (CCAAT enhancer binding protein gamma)
- CEP15 (centrosomal protein 15)
- CFB (complement factor B)
- CHAC1 (ChaC glutathione specific gamma-glutamylcyclotransferase 1)
- CHIC2 (cysteine rich hydrophobic domain 2)
- CLDN3 (claudin 3)
- CLDN4 (claudin 4)
- COL9A2 (collagen type IX alpha 2 chain)
- CXCL8 (C-X-C motif chemokine ligand 8)
- DDIT3 (DNA damage inducible transcript 3)
- DNAJB9 (DnaJ heat shock protein family (Hsp40) member B9)
- DSP (desmoplakin)
- DUSP2 (dual specificity phosphatase 2)
- DUSP4 (dual specificity phosphatase 4)
- DUSP5 (dual specificity phosphatase 5)
- FZD7 (frizzled class receptor 7)
- GADD45A (growth arrest and DNA damage inducible alpha)
- GARS1 (glycyl-tRNA synthetase 1)
- GCH1 (GTP cyclohydrolase 1)
- GEM (GTP binding protein overexpressed in skeletal muscle)
- GNPDA1 (glucosamine-6-phosphate deaminase 1)
- HACD1 (3-hydroxyacyl-CoA dehydratase 1)
- HERPUD1 (homocysteine inducible ER protein with ubiquitin like domain 1)
- HMGCS1 (3-hydroxy-3-methylglutaryl-CoA synthase 1)
- HSPA6 (heat shock protein family A (Hsp70) member 6)
- ID4 (inhibitor of DNA binding 4)
- IER2 (immediate early response 2)
- IER3 (immediate early response 3)
- IFRD1 (interferon related developmental regulator 1)
- IGHM (immunoglobulin heavy constant mu)
- IGKV1-5 (immunoglobulin kappa variable 1-5)
- IGKV4-1 (immunoglobulin kappa variable 4-1)
- IRS2 (insulin receptor substrate 2)
- JUNB (JunB proto-oncogene, AP-1 transcription factor subunit)
- KLF11 (KLF transcription factor 11)
- KLF4 (KLF transcription factor 4)
- LARP6 (La ribonucleoprotein 6, translational regulator)
- LDLR (low density lipoprotein receptor)
- MAFF (MAF bZIP transcription factor F)
- MAGEA3 (MAGE family member A3)
- ODC1 (ornithine decarboxylase 1)
- PCK2 (phosphoenolpyruvate carboxykinase 2, mitochondrial)
- PMAIP1 (phorbol-12-myristate-13-acetate-induced protein 1)
- PPP1R15A (protein phosphatase 1 regulatory subunit 15A)
- RGS2 (regulator of G protein signaling 2)
- RNMT (RNA guanine-7 methyltransferase)
- RORA (RAR related orphan receptor A)
- SAT1 (spermidine/spermine N1-acetyltransferase 1)
- SERPINB5 (serpin family B member 5)
- SLC3A2 (solute carrier family 3 member 2)
- SOCS2 (suppressor of cytokine signaling 2)
- SOX4 (SRY-box transcription factor 4)
- STAM (signal transducing adaptor molecule)
- STC2 (stanniocalcin 2)
- TFAP2A (transcription factor AP-2 alpha)
- TGIF1 (TGFB induced factor homeobox 1)
- TRIB1 (tribbles pseudokinase 1)
- TRIB3 (tribbles pseudokinase 3)
- TUBB2A (tubulin beta 2A class IIa)
- TUFT1 (tuftelin 1)
- VEGFA (vascular endothelial growth factor A)
- XBP1 (X-box binding protein 1)
- ZFP36 (ZFP36 zinc finger CCCH-type)

Decreased expression (45):
- THBS1 (thrombospondin 1)
- CEACAM6 (CEA cell adhesion molecule 6)
- IFI44L (interferon induced protein 44 like)
- GLUL (glutamate-ammonia ligase)
- EFEMP1 (EGF-like fibulin extracellular matrix protein 1)
- MECOM (MDS1 and EVI1 complex locus)
- RDX (radixin)
- LTBP2 (latent transforming growth factor beta binding protein 2)
- IGLL1 (immunoglobulin lambda like polypeptide 1)
- TLE1 (TLE family member 1, transcriptional corepressor)
- SELENOW (selenoprotein W)
- TCF4 (transcription factor 4)
- ADD3 (adducin 3)
- WWTR1 (WW domain containing transcription regulator 1)
- FN1 (fibronectin 1)
- CIT (citron rho-interacting serine/threonine kinase)
- CENPF (centromere protein F)
- GRB14 (growth factor receptor bound protein 14)
- TGFBR2 (transforming growth factor beta receptor 2)
- CDH11 (cadherin 11)
- XIST (X inactive specific transcript)
- GALNT2 (polypeptide N-acetylgalactosaminyltransferase 2)
- PCLAF (PCNA clamp associated factor)
- ZMIZ1 (zinc finger MIZ-type containing 1)
- IFI44 (interferon induced protein 44)
- NFIB (nuclear factor I B)
- MTDH (metadherin)
- UBR5 (ubiquitin protein ligase E3 component n-recognin 5)
- COL21A1 (collagen type XXI alpha 1 chain)
- ARFGEF1 (ARF guanine nucleotide exchange factor 1)
- HMGN3 (high mobility group nucleosomal binding domain 3)
- FGFR3 (fibroblast growth factor receptor 3)
- ANPEP (alanyl aminopeptidase, membrane)
- FABP5 (fatty acid binding protein 5)
- NR2F2 (nuclear receptor subfamily 2 group F member 2)
- VWF (von Willebrand factor)
- CALD1 (caldesmon 1)
- FLRT2 (fibronectin leucine rich transmembrane protein 2)
- HELLS (helicase, lymphoid specific)
- CP (ceruloplasmin)
- PEBP1 (phosphatidylethanolamine binding protein 1)
- F2R (coagulation factor II thrombin receptor)
- PLOD2 (procollagen-lysine,2-oxoglutarate 5-dioxygenase 2)
- SLC47A1 (solute carrier family 47 member 1)
- DOCK4 (dedicator of cytokinesis 4)

Set: BRD-A02481876_Importazole_HCC515_6.0_h_60.0_um
